# Stretched Versus Unstretched Sinusoidal GSE119547 1

Organism: Mus musculus
Source: Enrichr library RNAseq Automatic GEO Signatures Mouse
Set type: genes differentially expressed between conditions of a GEO RNA-seq study

Up-regulated or higher (250):
Rbms1, Zbtb21, Znhit6, Mob3a, Zfp715, Zswim4, Spry4, Rangap1, Tns3, Ier5l, Hnrnpu, Ilk, Rrp15, Wdr43, Eaf1, Prag1, Ltv1, Cdv3, Pgam5, Akap12, Plk2, Junb, Cebpz, Ran, Pogk,
Eif4a1, Pdgfa, Upp1, Rhbdf2, Nat10, Mapk6, Pus7, Vasp, Dot1l, Hivep2, Slc7a1, Tnfrsf12a, Rrp8, Rab3gap2, Maff, Atp13a3, Nop58, Wdr75, Pdgfb, Vkorc1l1, Nfkbia, Cep170, Ppat, Azin1, Tex10,
Hbegf, Foxn2, Syncrip, Nop14, Tubb6, Rpf2, Apbb2, Nol10, Actr3, Ube2f, Ppp1r13l, Nol8, Btg3, Slc25a25, Vcam1, Ndel1, Zfp948, Eif6, Irf2bpl, Lancl3, Tm4sf1, Larp1, Timm8a1, Bid, Isg20l2,
Sertad1, Map2k3, Dusp16, Brix1, Katnbl1, Pop1, Nolc1, Rrs1, Rnd1, Ppan, Tead1, Gls, Spryd7, Nes, Ier2, G3bp1, Nop16, Mak16, Hecw2, Slc39a6, Psme3, Mettl16, Nuak2, Ankrd33b, Gar1,
Relb, Plekho2, Psmd8, Pxdc1, Rcan1, Nucleolin, Eif4e, Nmd3, Ptpn12, Polr1b, Gnl2, Ppp2r2a, Fubp1, Jdp2, Naf1, Agpat4, Urb1, Myc, Gnpnat1, Eif2s1, Nup153, Polr1g, Gnl3, Schip1, Ppid,
Tuba1c, Heatr1, Hsp90aa1, Arhgef2, Yrdc, Klf6, Ptp4a1, Actg1, Ube2g2, Simc1, Utp18, Ch25h, Plaur, Errfi1, Slc7a5, Utp15, Afg2a, Mical2, Taf4b, Efhd2, Samd4, Eif3j1, Mphosph10, Baz1a, Ifrd2,
Glipr2, Itpkb, Chd7, Nfkb2, Fosl1, Pknox1, Ddx21, Amd1, Utp4, Lyar, Serpine1, Epha2, Ehd1, Eif2s2, Nabp1, Etv3, Chchd4, Nop56, Etf1, Tcf4, Picalm, Gtpbp4, Ccdc137, Ctps1, Bcl10,
Pdlim5, Dgkd, Pawr, Pea15a, Myadm, Aebp2, Gpr4, Pvr, Eif3j2, Rock2, Spred1, Nol11, Polr3d, Trmt10c, Ippk, Rassf1, Ppp2cb, Plpbp, Egr1, Srf, Qki, Nkd2, Atf3, Map2k4, Eef1e1,
Zfp593, Tmem51, Snu13, Tsr1, Tnfaip3, Tasor2, Traf1, Hnrnpf, Tgfb1i1, Birc3, Rap1b, Ccn1, Nip7, Noc3l, Pakap, Kctd11, Usp16, Atf6, Rars1, Tlr4, Nifk, Mogs, Eif1a, Riox1, Clic4,
Slc25a33, Pprc1, Rcl1, Stk40, Ets1, Naa25, Ipo5, Fermt2, Nfkbib, Myo1e, Irf5, Cdr2, Dnajc21, Nop2, Wdr77, Mthfd2, Tnip1, Gna13, Ranbp1, Dkc1, Rrp1b, Mtdh, Qtrt2, Ifrd1, Sdad1

Down-regulated or lower (250):
2610008E11Rik, 6430548M08Rik, Abat, Abi3, Abl1, Acer2, Add3, Agfg2, Ago1, Ajuba, Ap1b1, Ap2a2, Arhgap28, Arhgap45, Arhgef11, Armcx1, Armcx4, Atg2a, Atoh8, Atosa, B4gat1, Bahcc1, Bcl2l11, Bcl9l, Btbd2,
Btbd3, C5ar2, Camk2g, Camta2, Cant1, Caskin2, Casp1, Cavin2, Cbx4, Cbx6, Ccdc149, Ccdc9b, Ccnd3, Ccng2, Cemip2, Cep131, Cep164, Cep250, Cep68, Cep97, Chek2, Chst14, Cic, Clec14a, Clec1a,
Cnnm2, Coro2b, Cracr2b, Crebrf, Csf2rb2, Ctdspl, Ctif, Ctnnal1, Ctns, Cul7, Cul9, Cyb561a3, Cyp26b1, Dennd2a, Dennd3, Dhcr7, Disp2, Dnmbp, Dock8, Dse, Dyrk1b, Ehmt2, Emilin1, Epb41, Ephb4,
Epor, Exoc3l, Fam124a, Fam168a, Fam171a2, Fam174b, Fam43a, Fam53b, Fbh1, Fbxl20, Fbxo10, Fgd5, Filip1, Fli1, Flrt2, Foxn3, Fut8, Gas2l1, Gbp7, Gmpr, Gnpda1, Golga2, Gpr146, H6pd, Haus4,
Heg1, Hid1, Hip1, Hlcs, Hmgb3, Hscb, Hspa12b, Idh1, Ifit3, Iigp1c, Irgm2, Ivd, Jade1, Kank2, Kat6b, Kcnb1, Kctd12b, Kif13b, Kif26a, Klhl24, Klhl3, Klhl36, Klhl5, Kremen1, Ksr1,
Ldlr, Lhfpl2, Lipe, Lpin1, Lyl1, Maf, Man1c1, Mapk14, Mast3, Meis2, Mknk2, Mocs1, Msh2, Mtmr10, Mvb12b, Mvd, Mvk, Mxd4, Myzap, Nceh1, Nlrx1, Nod1, Npl, Nr2f2, Nrxn2,
Numa1, Nynrin, Oasl2, Oit3, Olfm1, Patz1, Pbx2, Pbxip1, Pcdh17, Pcmtd1, Pcyox1, Pdcd4, Pde10a, Pde7b, Pdk2, Pdpr, Pfkm, Pgpep1, Phf21a, Plcg1, Pml, Pou6f1, Prickle1, Prkch, Prkcq,
Prr12, Rab3d, Rab3il1, Rab43, Ralgds, Rbl2, Reep1, Rere, Retreg2, Rhobtb2, Ripply3, Rnasel, Rnf167, Scamp5, Scd2, Serpina3g, Sesn1, Sgsh, Shroom2, Slc22a23, Slc43a2, Slc50a1, Smarca2, Snn, Snrk,
Snx33, Acat2, Sort1, Sp100, Spns2, Ssh2, St3gal5, Stard4, Stard9, Stat2, Ston1, Stx2, Szt2, Taok2, Tbc1d9b, Tecpr1, Tfdp2, Tgfbr3, Tmem164, Tmem44, Tmem64, Tmem86a, Tnrc6b, Tns2, Tor4a,
Tpra1, Trim12c, Trim25, Trp53inp1, Tspan18, Ttc28, Uba7, Ulk1, Ulk2, Vamp1, Vamp5, Wdr6, Wdr7, Xxylt1, Zcchc24, Zer1, Zfp366, Zfp395, Zfp503, Zfp521, Zfp618, Zfp652, Zkscan2, Zmym3, Zmynd8

Study: GSE119547
